# Captopril_A-427

Organism: Homo sapiens
Source: Harmonizome dataset Tahoe Therapeutics Tahoe 100M Perturbation Atlas
Set type: drug perturbation
Association: gene-drug perturbation associations by differential expression of gene following drug perturbation
Measurement: gene expression by RNA-seq

Captopril perturbation in A-427 cell line (Tahoe Therapeutics)

Increased expression (100):
- AREG (amphiregulin)
- ANXA1 (annexin A1)
- VMP1 (vacuole membrane protein 1)
- BIRC6 (baculoviral IAP repeat containing 6)
- NR5A2 (nuclear receptor subfamily 5 group A member 2)
- USP34 (ubiquitin specific peptidase 34)
- HMGA1 (high mobility group AT-hook 1)
- HERC4 (HECT and RLD domain containing E3 ubiquitin protein ligase 4)
- MED13L (mediator complex subunit 13L)
- ROBO2 (roundabout guidance receptor 2)
- KRR1 (KRR1 small subunit processome component)
- MGAT4C (MGAT4 family member C)
- CSNK1A1 (casein kinase 1 alpha 1)
- PUM2 (pumilio RNA binding family member 2)
- EHBP1 (EH domain binding protein 1)
- ERRFI1 (ERBB receptor feedback inhibitor 1)
- SPATS2 (spermatogenesis associated serine rich 2)
- ZNF292 (zinc finger protein 292)
- OLR1 (oxidized low density lipoprotein receptor 1)
- GPBP1 (GC-rich promoter binding protein 1)
- TMEM41B (transmembrane protein 41B)
- RAB7A (RAB7A, member RAS oncogene family)
- NF1 (neurofibromin 1)
- MBNL1 (muscleblind like splicing regulator 1)
- CLDN1 (claudin 1)
- EGLN1 (egl-9 family hypoxia inducible factor 1)
- ANKRD17 (ankyrin repeat domain 17)
- P4HA1 (prolyl 4-hydroxylase subunit alpha 1)
- TENM3 (teneurin transmembrane protein 3)
- SETD5 (SET domain containing 5)
- IMMP2L (inner mitochondrial membrane peptidase subunit 2)
- AKAP9 (A-kinase anchoring protein 9)
- PA2G4 (proliferation-associated 2G4)
- PTPRZ1 (protein tyrosine phosphatase receptor type Z1)
- SPAG9 (sperm associated antigen 9)
- SLC38A1 (solute carrier family 38 member 1)
- RBPJ (recombination signal binding protein for immunoglobulin kappa J region)
- DTNA (dystrobrevin alpha)
- ARRDC3 (arrestin domain containing 3)
- KMT2E (lysine methyltransferase 2E (inactive))
- JMJD1C (jumonji domain containing 1C)
- DHX36 (DEAH-box helicase 36)
- MKLN1 (muskelin 1)
- WDR43 (WD repeat domain 43)
- HDGF (heparin binding growth factor)
- PABPC1 (poly(A) binding protein cytoplasmic 1)
- DDB2 (damage specific DNA binding protein 2)
- REV3L (REV3 like, DNA directed polymerase zeta catalytic subunit)
- NUP58 (nucleoporin 58)
- PIK3CA (phosphatidylinositol-4,5-bisphosphate 3-kinase catalytic subunit alpha)
- MLLT10 (MLLT10 histone lysine methyltransferase DOT1L cofactor)
- PHLDA1 (pleckstrin homology like domain family A member 1)
- LRRTM4 (leucine rich repeat transmembrane neuronal 4)
- WAC (WW domain containing adaptor with coiled-coil)
- ANKRD12 (ankyrin repeat domain 12)
- PPP2R2A (protein phosphatase 2 regulatory subunit Balpha)
- KCMF1 (potassium channel modulatory factor 1)
- NEBL (nebulette)
- PARD3 (par-3 family cell polarity regulator)
- DIP2B (DIP2 acetate--CoA ligase B (putative))
- PUM1 (pumilio RNA binding family member 1)
- PSME4 (proteasome activator subunit 4)
- MBD5 (methyl-CpG binding domain protein 5)
- TOP2A (DNA topoisomerase II alpha)
- KDM2A (lysine demethylase 2A)
- KPNB1 (karyopherin subunit beta 1)
- RAP1GDS1 (Rap1 GTPase-GDP dissociation stimulator 1)
- SNCA (synuclein alpha)
- BCHE (butyrylcholinesterase)
- EPHA6 (EPH receptor A6)
- PDK4 (pyruvate dehydrogenase kinase 4)
- GSK3B (glycogen synthase kinase 3 beta)
- FBXO11 (F-box protein 11)
- P3H2 (prolyl 3-hydroxylase 2)
- ARID1B (AT-rich interaction domain 1B)
- PTGES3 (prostaglandin E synthase 3)
- CARD16 (caspase recruitment domain family member 16)
- RAB6A (RAB6A, member RAS oncogene family)
- DHX15 (DEAH-box helicase 15)
- CNOT2 (CCR4-NOT transcription complex subunit 2)
- ZMYM2 (zinc finger MYM-type containing 2)
- PHC3 (polyhomeotic homolog 3)
- CAMKMT (calmodulin-lysine N-methyltransferase)
- PTMA (prothymosin alpha)
- USP15 (ubiquitin specific peptidase 15)
- XPO1 (exportin 1)
- MON2 (MON2 regulator of endosome-to-Golgi trafficking)
- PRKCI (protein kinase C iota)
- ANXA5 (annexin A5)
- TBK1 (TANK binding kinase 1)
- BRWD3 (bromodomain and WD repeat domain containing 3)
- LCORL (ligand dependent nuclear receptor corepressor like)
- ADAM17 (ADAM metallopeptidase domain 17)
- ERC1 (ELKS/RAB6-interacting/CAST family member 1)
- SLMAP (sarcolemma associated protein)
- DDX46 (DEAD-box helicase 46)
- FNIP1 (folliculin interacting protein 1)
- TFPI (tissue factor pathway inhibitor)
- TFG (trafficking from ER to golgi regulator)
- NFE2L1 (NFE2 like bZIP transcription factor 1)

Decreased expression (100):
TMSB10 GAPDH RPS19 AHNAK ATP5F1B HSP90B1 PDE4D BIRC3 CUBN RPL35A NPM1 FTL ACTG1 EEF2 TEAD1 PCDH7 MYL12B EDN1 EIF1 HNRNPH1 DDX5 CANX SCD RPS6 TPT1
MYL6 MAP1B CNRIP1 RPLP0 YBX1 ASPH RPS14 LOC112694756 RPL19 SLC38A2 RPS4X EIF4A2 RPS23 VIM HNRNPA1 RPLP1 RPS20 RPL23 RTN4 RPS27 CELF2 POLR2A MYL12A CCN2 SEMA3A
CLPTM1L RPS21 RPL11 NLGN1 YAP1 RPS2 RIMS2 EIF4G2 SRRM2 RPL34 HLA-A RPL31 HSPA5 RRM2 RPL3 PTMS TUBB4B RPS5 MARCHF4 RPS29 RPL37A RPL9 EGR1 RPL32 HNRNPU
RPS15 RPL36 UAP1 UBXN4 RPL28 TEAD4 RPL38 POTEF CCT4 RPL27A RPS24 RPS11 UBB EIF4G1 PGK1 RPL37 H1-0 ZNF804A GNAS RPL12 PPDPF GANAB RPS27A GOLGB1 DYNC1H1
